# JMJD6

Organism: Homo sapiens
Source: Harmonizome dataset LINCS L1000 CMAP CRISPR Knockout Consensus Signatures
Set type: gene perturbation
Association: gene-gene associations by differential expression of gene A following perturbation of gene B
Measurement: gene expression by L1000 assay

jumonji domain containing 6. This gene encodes a nuclear protein with a JmjC domain. JmjC domain-containing proteins are predicted to function as protein hydroxylases or histone demethylases. This protein was first identified as a putative phosphatidylserine receptor involved in phagocytosis of apoptotic cells; however, subsequent studies have indicated that it does not directly function in the clearance of apoptotic cells, and questioned whether it is a true phosphatidylserine receptor. Multiple transcript variants encoding different isoforms have been found for this gene. [provided by RefSeq, Jul 2008] (NCBI Entrez Gene Database, 23210)

Increased expression (249):
SSBP2 DEFB1 SNAP25 SMC1A C7 SFRP1 NEFH AHNAK2 TFPI2 SERPINA5 DPYD EEF1A2 SPRED2 TPPP3 MATN2 LAMB1 MAGEA3 OXA1L FXYD2 BEX1 MUC16 PELI1 GLDC PDZK1IP1 CASP10
SERPINA1 ANPEP CYP1B1 RRS1 XPO7 RCBTB2 NPTX2 ADGRG2 TPBG SCGB2A1 NID1 KCTD12 MAFB PLK1 TUBB6 KCNJ16 PLXNB2 ANXA4 CFI PBX3 VNN1 SLC3A1 COCH PUDP PFKFB3
CEP15 ZNF217 SCAND1 OSR2 DPEP1 CRYBG1 INA PNMA8A MSLN GSTP1 BCAT1 NEFM MYOF GNAI1 WFDC2 STS ALB ATP6V1B1 MYRF CLDN10 TM9SF3 PLD3 ASRGL1 NPY1R OSBPL9
IGFBP6 TSPAN8 LYPD1 INAVA MAGEA12 CA12 IL1R1 RET NID2 ALDH1A2 LAMP5 S100A11 CAV1 RRAD CDC20 SCG5 COL9A3 FLRT3 CRP OGN L1CAM PHLDA1 ARHGAP6 NXPE3 CES1
TUBB2B PLLP NR2F2 FN1 MGLL HSPB8 NTS ADGRL2 MAL IGFBP5 PTP4A3 BCHE PTEN SNHG32 PLS3 MB MEN1 DPYSL2 SGCG JPT2 AFF1 KYNU VCAN NKX2-2 SMS
SQLE KCNJ15 HDAC9 ALOX15B ANXA2 CP SLC7A7 COLEC11 CPM SERPINB2 PROM1 TIMP1 TLR4 LGALS3BP SYT1 DNAJC6 PLAT ZNF706 ACVR1B ID1 SORD IPO13 NT5E PLA1A C14orf132
DHCR24 SULT1C2 TNFSF10 NBEA MMP1 TGFBI THSD7A SCNN1A SNX10 SCN3A WT1 FGG UCHL1 MXRA5 TAX1BP3 CRISPLD2 VCL NLGN4X AKR1C1 AKR1C3 H2BC5 HMOX1 CFB SEZ6L2 HS2ST1
GMPR STEAP3 ROBO1 DZIP1 GSDME AHNAK SPART ITPR3 KLK11 LSM5 AMOTL2 CDC42EP3 MSMB LAPTM4B BICC1 KLK8 LHFPL6 MOK TMEM176B HTRA1 CALB1 DLK1 LY6E LGALS1 PTPRN2
CFH PTGER2 P3H2 HSPA6 SGMS1 OLFML2A ARHGAP29 DDX3X RBBP8 CDH2 ABCC5 QPRT RAPGEF3 STC1 SLCO3A1 MT1E PDGFRA MMP7 GALNT14 HMGCS1 CDH16 DCX LTBP4 NELL2 ESR1
TRIM8 RRAS2 COG7 FDPS BCAT2 MT1X OLFML3 FCGR2B IFI16 ZBED2 FOXL2 FKBP5 ALDOB NAV3 PMEPA1 GPRC5A GBA1LP PTDSS1 ECM1 DDX11 HMGN3 LRRC49 FNTA ANXA9

Decreased expression (250):
LTF, MAP7, CST7, GNAS, FABP4, WDR7, NFATC3, S100P, MPO, LYZ, CEACAM1, ANXA3, MMP12, SLC1A3, CA2, LOX, GALNT1, HBB, UGT2B17, PLA2G2A, RHOB, KRT20, KDM5D, GREM1, TARP,
LYST, CD2, ELANE, SERPINB5, PRPF4, CPA3, DSC2, EPB41L4B, PHACTR2, IL1RN, CAMP, ADAMDEC1, GALNT3, KLF9, IKZF1, DEFA4, MICAL2, RGCC, SIDT1, H1-0, SIK1, BMP4, CD69, JMJD6, WSB2,
IL2RB, CEACAM8, CEBPA, HMGCS2, RCN2, RGS1, RPS4Y1, CXCL8, MMP9, GZMK, SLC26A3, FABP7, CD52, ACTN1, GOLM1, BSPRY, ARHGAP25, CTSG, CCL4, COL11A1, SORBS2, HOPX, MS4A3, PDE4B, PRKACB,
SIRT3, NR4A2, RAB32, ITGBL1, CLCA1, DSP, CD83, NKG7, FST, MTARC1, ESRP1, GSTT1, SLC6A8, LTB, ARAP2, MXRA7, LRRN3, C1orf56, PLEK, PRTN3, CLC, ISG15, DUSP2, HINT1, MNDA,
DHDDS, TIMP3, MAN2A1, SPINK4, CLDN4, TCF4, GZMA, EPHA4, CD177, ITGA6, PLIN1, RBL2, CTSZ, CHI3L1, MARCKSL1, CDK2AP1, ZG16, CXCL9, S100A8, SLC1A1, HCP5, EHF, ITGB2, KLF2, CDS1,
PIK3R1, AKTIP, INHBA, ISG20, ADCY2, TXNL1, PDP1, DDX3Y, RAD23B, PRF1, AMDHD2, TENT5A, TNIK, HSPB7, LRRC15, CD8A, GREM2, TPD52L1, NEDD9, ASPH, SUZ12, ZDHHC6, SORL1, ELL2, HBD,
UGT2B15, PPARG, CCL5, AZU1, HLA-A, CD53, MEX3D, ZNF117, SRSF10, CHPT1, KLRK1, PRG2, IKBKE, PDIA3, FPGS, PRDX2, BPI, MGAT4A, CXCL10, CCR7, ZCCHC2, GNA11, ADIPOQ, MS4A12, CXCL13,
FBXW2, ACSL5, AKAP9, DYNLT1, NTRK2, TCIM, KLF6, IRF6, CXCR4, AP1AR, CKS2, NAA15, SPOCK2, SLC1A2, STAT4, THAP12, CSRP3, BANK1, HDHD3, GMCL1, LOXL1, EFNB2, NXPE4, CD8B, EIF4G1,
COMP, FIG4, CKAP4, CCL11, MAP3K5, LAPTM5, PTPN4, SLC26A2, HLA-F, HPGDS, TYROBP, SULF1, CEACAM6, TRAF1, CD59, PAX6, MSX1, CARD8, NSMF, SLC16A1, RNF167, CTSW, ITK, CYP4F3, FIS1,
IPCEF1, IFITM1, FCMR, IRS2, LAIR2, PON2, SRGN, ATP2B4, MALL, MAPK1IP1L, PPFIBP2, GPR37, STAP2, DCAF10, HSD17B6, CLDN8, PTP4A1, BAALC, GALNT12, IFI44L, MREG, IL32, CD3D, CLOCK, RPL35

Link: https://ncbi.nlm.nih.gov/gene/23210
